Set: BRD-K81538844_6-(2-Fluoro-benzyl)-2,4-dimethyl-4,6-dihydro-thieno[2,3:4,5]pyrrolo[2,3-d]pyridazin-5-one_HEPG2_6.0_h_10.0_um
Species: Homo sapiens
Database: Harmonizome dataset LINCS L1000 CMAP Signatures of Differentially Expressed Genes for Small Molecules
Set type: small molecule perturbation
Association: gene-small molecule associations by differential expression of gene following small molecule perturbation
Measurement: gene expression by L1000 assay

Increased expression (70):
- 1060P11.3
- ACKR3 (atypical chemokine receptor 3)
- ALOX5 (arachidonate 5-lipoxygenase)
- ANGPT2 (angiopoietin 2)
- APBB2 (amyloid beta precursor protein binding family B member 2)
- ARG2 (arginase 2)
- ARMCX1 (armadillo repeat containing X-linked 1)
- ARNT2 (aryl hydrocarbon receptor nuclear translocator 2)
- ATF3 (activating transcription factor 3)
- ATP11B (ATPase phospholipid transporting 11B (putative))
- ATP1A2 (ATPase Na+/K+ transporting subunit alpha 2)
- BCL6 (BCL6 transcription repressor)
- BEX3 (brain expressed X-linked 3)
- CAST (calpastatin)
- CDH3 (cadherin 3)
- CHAC1 (ChaC glutathione specific gamma-glutamylcyclotransferase 1)
- CHRDL1 (chordin like 1)
- CPE (carboxypeptidase E)
- CRABP1 (cellular retinoic acid binding protein 1)
- CYP4B1 (cytochrome P450 family 4 subfamily B member 1)
- DCLK1 (doublecortin like kinase 1)
- DIPK1A (divergent protein kinase domain 1A)
- DYRK3 (dual specificity tyrosine phosphorylation regulated kinase 3)
- EGFL6 (EGF like domain multiple 6)
- EGFR (epidermal growth factor receptor)
- ENPP1 (ectonucleotide pyrophosphatase/phosphodiesterase 1)
- EPAS1 (endothelial PAS domain protein 1)
- F2RL1 (F2R like trypsin receptor 1)
- G0S2 (G0/G1 switch 2)
- GUCY1B1 (guanylate cyclase 1 soluble subunit beta 1)
- H2BC5 (H2B clustered histone 5)
- HLA-DQB1 (major histocompatibility complex, class II, DQ beta 1)
- JCHAIN (joining chain of multimeric IgA and IgM)
- KCNK3 (potassium two pore domain channel subfamily K member 3)
- LGR5 (leucine rich repeat containing G protein-coupled receptor 5)
- LMO3 (LIM domain only 3)
- LTB (lymphotoxin beta)
- MATN2 (matrilin 2)
- MCAM (melanoma cell adhesion molecule)
- MCCC1 (methylcrotonyl-CoA carboxylase subunit 1)
- MMP10 (matrix metallopeptidase 10)
- MUC2 (mucin 2, oligomeric mucus/gel-forming)
- NEFH (neurofilament heavy chain)
- NRCAM (neuronal cell adhesion molecule)
- OGN (osteoglycin)
- PAGE4 (PAGE family member 4)
- PDZD2 (PDZ domain containing 2)
- PKP2 (plakophilin 2)
- PLAU (plasminogen activator, urokinase)
- PLEKHM1 (pleckstrin homology and RUN domain containing M1)
- PNMA2 (PNMA family member 2)
- PPOX (protoporphyrinogen oxidase)
- PRKCI (protein kinase C iota)
- PRUNE2 (prune homolog 2 with BCH domain)
- PSMD2 (proteasome 26S subunit ubiquitin receptor, non-ATPase 2)
- PSPH (phosphoserine phosphatase)
- PVALB (parvalbumin)
- PXDN (peroxidasin)
- RAD51AP1 (RAD51 associated protein 1)
- RGCC (regulator of cell cycle)
- RGS5 (regulator of G protein signaling 5)
- RND3 (Rho family GTPase 3)
- S100A8 (S100 calcium binding protein A8)
- SLC6A8 (solute carrier family 6 member 8)
- SNAI2 (snail family transcriptional repressor 2)
- SNX7 (sorting nexin 7)
- TFRC (transferrin receptor)
- TUBA4A (tubulin alpha 4a)
- UCHL1 (ubiquitin C-terminal hydrolase L1)
- WLS (Wnt ligand secretion mediator)

Decreased expression (38):
- ALDH1A1 (aldehyde dehydrogenase 1 family member A1)
- LYST (lysosomal trafficking regulator)
- STAT1 (signal transducer and activator of transcription 1)
- XAF1 (XIAP associated factor 1)
- IKZF1 (IKAROS family zinc finger 1)
- CRIP1 (cysteine rich protein 1)
- BCLAF1 (BCL2 associated transcription factor 1)
- DEFB1 (defensin beta 1)
- LAMP1 (lysosome associated membrane protein 1)
- EGR3 (early growth response 3)
- MGP (matrix Gla protein)
- ARF4 (ARF GTPase 4)
- GASK1B (golgi associated kinase 1B)
- RANBP2 (RAN binding protein 2)
- ACSL1 (acyl-CoA synthetase long chain family member 1)
- FZD7 (frizzled class receptor 7)
- ERLIN1 (ER lipid raft associated 1)
- WDR1 (WD repeat domain 1)
- ZNF586 (zinc finger protein 586)
- CDH2 (cadherin 2)
- COLEC12 (collectin subfamily member 12)
- THBS1 (thrombospondin 1)
- IL13RA1 (interleukin 13 receptor subunit alpha 1)
- CXCL12 (C-X-C motif chemokine ligand 12)
- SYPL1 (synaptophysin like 1)
- ATXN1 (ataxin 1)
- LY6D (lymphocyte antigen 6 family member D)
- TGFBR2 (transforming growth factor beta receptor 2)
- GPRC5A (G protein-coupled receptor class C group 5 member A)
- SORD (sorbitol dehydrogenase)
- NCOA4 (nuclear receptor coactivator 4)
- SERPINA3 (serpin family A member 3)
- VAT1 (vesicle amine transport 1)
- TLR4 (toll like receptor 4)
- GREM1 (gremlin 1, DAN family BMP antagonist)
- RAB14 (RAB14, member RAS oncogene family)
- SLC27A2 (solute carrier family 27 member 2)
- BDH2 (3-hydroxybutyrate dehydrogenase 2)
